GSE176114_1_v_2_dusp1_mouse
Mus musculus (genes given as human orthologs), Harmonizome dataset RummaGEO Gene Perturbation Signatures

dusp1 wt strain 129s2/svpas c57bl/6 cochlea age 5 months old wild type vs dusp1 ko strain 129s2/svpas c57bl/6 cochlea age months old / (RummaGEO, )

Study: GSE176114
Link: https://rummageo.com/term-search?q=GSE176114
Set type: gene perturbation
Association: gene-gene perturbation associations by differential expression of genes across RNA-seq samples from NCBI GEO
Measurement: gene expression by RNA-seq

Decreased expression (14):
- SPSB3 (splA/ryanodine receptor domain and SOCS box containing 3)
- RBFOX2 (RNA binding fox-1 homolog 2)
- KRT77 (keratin 77)
- NDRG4 (NDRG family member 4)
- HMGA1 (high mobility group AT-hook 1)
- HCRTR2 (hypocretin receptor 2)
- TELO2 (telomere maintenance 2)
- EME2 (essential meiotic structure-specific endonuclease subunit 2)
- MAPK8IP2 (mitogen-activated protein kinase 8 interacting protein 2)
- RHOBTB2 (Rho related BTB domain containing 2)
- RNPS1 (RNA binding protein with serine rich domain 1)
- DNAJC27 (DnaJ heat shock protein family (Hsp40) member C27)
- PIWIL2 (piwi like RNA-mediated gene silencing 2)
- AMELX (amelogenin X-linked)
